Organism: Homo sapiens
Source: Harmonizome dataset Carcinogenome Chemical Perturbation Carcinogenicity Signatures
Set type: small molecule perturbation
Association: gene-small molecule perturbation associations by differential expression of gene following small molecule perturbation
Measurement: gene expression by L1000 assay

Increased expression (25):
E2F2, GPER1, LSR, GPATCH8, CCNF, CKM, PLSCR3, ACTA1, TAC4, TMEM39B, DCUN1D4, CYP26A1, YTHDF1, MYL11, TRIM13, WDTC1, RRS1, CENPM, SLAMF7, VRK2, MYL1, FOXJ2, NUP133, CHD1L, ECD

Decreased expression (59):
- PCNA (proliferating cell nuclear antigen)
- DSG2 (desmoglein 2)
- LDHD (lactate dehydrogenase D)
- DERA (deoxyribose-phosphate aldolase)
- DNAJB1 (DnaJ heat shock protein family (Hsp40) member B1)
- HSD17B11 (hydroxysteroid 17-beta dehydrogenase 11)
- CASP7 (caspase 7)
- HMGCS1 (3-hydroxy-3-methylglutaryl-CoA synthase 1)
- IARS2 (isoleucyl-tRNA synthetase 2, mitochondrial)
- ARID5B (AT-rich interaction domain 5B)
- RHEB (Ras homolog, mTORC1 binding)
- GNAS (GNAS complex locus)
- HLA-DMA (major histocompatibility complex, class II, DM alpha)
- MAPK13 (mitogen-activated protein kinase 13)
- FASTKD5 (FASTK mitochondrial RNA regulator 5)
- FGFR4 (fibroblast growth factor receptor 4)
- CPSF4 (cleavage and polyadenylation specific factor 4)
- CCNB2 (cyclin B2)
- RRP12 (ribosomal RNA processing 12 homolog)
- NR2F6 (nuclear receptor subfamily 2 group F member 6)
- OXA1L (OXA1L mitochondrial inner membrane insertase)
- TMEM230 (transmembrane protein 230)
- ALDH1A1 (aldehyde dehydrogenase 1 family member A1)
- MAVS (mitochondrial antiviral signaling protein)
- ZMIZ1 (zinc finger MIZ-type containing 1)
- SNX11 (sorting nexin 11)
- IDH3B (isocitrate dehydrogenase (NAD(+)) 3 non-catalytic subunit beta)
- SNRPB (small nuclear ribonucleoprotein polypeptides B and B1)
- RNF167 (ring finger protein 167)
- LZTS3 (leucine zipper tumor suppressor family member 3)
- SUPV3L1 (Suv3 like RNA helicase)
- NME1 (NME/NM23 nucleoside diphosphate kinase 1)
- ITPA (inosine triphosphatase)
- RAB5IF (RAB5 interacting factor)
- DDIT4 (DNA damage inducible transcript 4)
- PLCB4 (phospholipase C beta 4)
- ST6GALNAC2 (ST6 N-acetylgalactosaminide alpha-2,6-sialyltransferase 2)
- HSPA1B (heat shock protein family A (Hsp70) member 1B)
- RIN2 (Ras and Rab interactor 2)
- PHOX2B (paired like homeobox 2B)
- SNRPB2 (small nuclear ribonucleoprotein polypeptide B2)
- WASHC4 (WASH complex subunit 4)
- ATF5 (activating transcription factor 5)
- CDS2 (CDP-diacylglycerol synthase 2)
- AP5S1 (adaptor related protein complex 5 subunit sigma 1)
- MTX2 (metaxin 2)
- ZNF133 (zinc finger protein 133)
- FKBP1C (FKBP prolyl isomerase family member 1C)
- PANK2 (pantothenate kinase 2)
- OCEL1 (occludin/ELL domain containing 1)
- CTNNA2 (catenin alpha 2)
- EIF4A3 (eukaryotic translation initiation factor 4A3)
- ESF1 (ESF1 nucleolar pre-rRNA processing protein)
- SNCAIP (synuclein alpha interacting protein)
- PKIG (cAMP-dependent protein kinase inhibitor gamma)
- ARPC5 (actin related protein 2/3 complex subunit 5)
- PARP12 (poly(ADP-ribose) polymerase family member 12)
- DDRGK1 (DDRGK domain containing 1)
- NSFL1C (NSFL1 cofactor)

Gene set: CRCGN008_HEPG2_24H:I24
felbamate 0.63 um perturbation at 24 h in HEPG2 (Carcinogenome)
